Organism: Homo sapiens
Source: Enrichr library LINCS L1000 Chem Pert
Set type: genes differentially expressed after treatment with a drug or compound
Resource: https://clue.io/

Up-regulated or higher (51):
- GH1 (growth hormone 1)
- RRP8 (ribosomal RNA processing 8)
- RBM15B (RNA binding motif protein 15B)
- CHRDL1 (chordin like 1)
- ARL1 (ARF like GTPase 1)
- GNB5 (G protein subunit beta 5)
- JUN (Jun proto-oncogene, AP-1 transcription factor subunit)
- CCDC92 (coiled-coil domain containing 92)
- NOTCH1 (notch receptor 1)
- CANX (calnexin)
- PLS3 (plastin 3)
- NAXD (NAD(P)HX dehydratase)
- ZNF821 (zinc finger protein 821)
- PLXNA1 (plexin A1)
- EP400 (E1A binding protein p400)
- CBFA2T2 (CBFA2/RUNX1 partner transcriptional co-repressor 2)
- CDK2 (cyclin dependent kinase 2)
- ATP6V1D (ATPase H+ transporting V1 subunit D)
- KIAA0509
- FOLH1 (folate hydrolase 1)
- ATP6V1C1 (ATPase H+ transporting V1 subunit C1)
- GPX1 (glutathione peroxidase 1)
- PRX (periaxin)
- DLGAP4 (DLG associated protein 4)
- ATP2C1 (ATPase secretory pathway Ca2+ transporting 1)
- NPEPL1 (aminopeptidase like 1)
- ASB4 (ankyrin repeat and SOCS box containing 4)
- CEP85 (centrosomal protein 85)
- BATF (basic leucine zipper ATF-like transcription factor)
- ANGPT2 (angiopoietin 2)
- GUCY1B1 (guanylate cyclase 1 soluble subunit beta 1)
- CLCA2 (chloride channel accessory 2)
- PTN (pleiotrophin)
- ACO2 (aconitase 2)
- REEP4 (receptor accessory protein 4)
- CACYBP (calcyclin binding protein)
- RPA1 (replication protein A1)
- ADH5 (alcohol dehydrogenase 5 (class III), chi polypeptide)
- PLP1 (proteolipid protein 1)
- PTK2B (protein tyrosine kinase 2 beta)
- HSPH1 (heat shock protein family H (Hsp110) member 1)
- CEP72 (centrosomal protein 72)
- KRT31 (keratin 31)
- DSG2 (desmoglein 2)
- MSH6 (mutS homolog 6)
- CPNE6 (copine 6)
- SOX11 (SRY-box transcription factor 11)
- GABRG2 (gamma-aminobutyric acid type A receptor subunit gamma2)
- CASP1 (caspase 1)
- DICER1 (dicer 1, ribonuclease III)
- ASPH (aspartate beta-hydroxylase)

Down-regulated or lower (16):
- RPN1 (ribophorin I)
- H2BC8 (H2B clustered histone 8)
- CYP2A7P1 (cytochrome P450 family 2 subfamily A member 7 pseudogene 1)
- CGREF1 (cell growth regulator with EF-hand domain 1)
- HCG4B (HLA complex group 4B)
- QKI (QKI, KH domain containing RNA binding)
- ASPN (asporin)
- FMO2 (flavin containing dimethylaniline monoxygenase 2)
- DAXX (death domain associated protein)
- NPM3 (nucleophosmin/nucleoplasmin 3)
- GPR161 (G protein-coupled receptor 161)
- P4HA2 (prolyl 4-hydroxylase subunit alpha 2)
- ODR4 (odr-4 GPCR localization factor homolog)
- FTSJ1 (FtsJ RNA 2'-O-methyltransferase 1)
- NPM1 (nucleophosmin 1)
- CD58 (CD58 molecule)

Set: CPC006 VCAP 24H-pf 750-80.0
